NR2F2 KD HUMAN GSE47438 CREEDSID GENE 2217 DOWN
Homo sapiens, ChEA3 benchmark signatures

Content: genes that go down after a single transcription factor is knocked out, knocked down or overexpressed (GEO study)

Genes (270):
AARS1, ACLY, ADSL, ALDH9A1, ALKBH5, ANP32B, AP2S1, APP, APRT, ARF4, ARMC1, ARPC1A, ARPC5, ATP2A2, ATP5F1A, ATP5F1B, ATP5PO, ATP6V1A, ATP6V1F, AURKA, AURKB, AXL, B3GNT2, BABAM2, BASP1,
BCCIP, BNIP3, BRIX1, C1QBP, CAPZA2, CCN2, CCNA2, CCND3, CCNI, CCT2, CCT6A2P, CCT7, CCT8, CD99L2, CDC20, CDCA5, CENPN, CEP55, CHCHD2, CISD1, CKS1B, CKS2, CLEC2D, CNIH4, COPG1,
COX4I1, COX7A2, COX7B, CPA4, CRADD, CRLS1, CSE1L, CXCL8, CYB5B, DCAF7, DCTPP1, DDT, DEK, DGUOK, DHCR7, DHX15, DKC1, DNAJB6, DPYSL2, DPYSL3, DUSP1, EBNA1BP2, EEF2, EIF4A2, ELOC,
ELOVL5, ENO1, ENY2, ERH, EXT1, FAM216A, FASN, FBL, FDFT1, FKBP11, FST, G0S2, GID8, GNL2, GOT2, GSTO1, GTPBP4, H2AZ1, H4C3, HBBP1, HBEGF, HDAC2, HDDC2, HEATR1, HMGB2,
HMGN4, HMMR, HNRNPA0, HNRNPA2B1, HNRNPD, HSP90AA1, HSP90AB1, HSP90B1, HSPA1B, HSPA9, HSPD1, HSPE1, HSPH1, ILF2, IRAK1, KDELR2, KIF20B, KPNA4, LDHA, LSM4, LSM5, MACROH2A1, MAK16, MALSU1, MCM3,
MCM6, MCM7, MIF, MKRN1, MMP1, MORF4L1, MORF4L2, MPP4, MRPL15, MRPL21, MRPL3, MRPS6, MT1A, MTPN, NAP1L1, NDUFAB1, NDUFB5, NDUFB6, NDUFV2, NEK2, NME1, NME1-NME2, NPM3, NR2F2, NSMCE4A,
NUCLEOLIN, NUP88, OAZ1, ODC1, P3H2, PA2G4, PABPC1, PARP1, PCBP2, PCID2, PGAM1, PGAM4, PGK1, PGLS, PHGDH, POLR1D, POMP, PPIH, PPP1CC, PRC1, PSMB7, PSMG2, PTBP3, PTGES3, PTMA,
PTPRF, PTTG1, PTTG3P, RACK1, RAI14, RFC4, RGS10, RGS4, RND3, RPAIN, RPF2, RPL10A, RPL11, RPL18, RPL24, RPL27A, RPL29, RPL3, RPL31, RPL36AL, RPL37A, RPL39, RPL5, RPL9, RPS13,
RPS15, RPS15A, RPS17, RPS20, RPS24, RPS26P11, RPS28, RPS5, RPS6KB1, SCD, SEC61B, SEC61G, SEPTIN9, SF3A3, SFRP1, SFT2D1, SLBP, SLC25A3, SLC25A5, SLC2A3, SLIRP, SNRPA1, SNRPB, SNRPD2, SPARC,
SRGN, SRSF2, SSBP1, STAMBPL1, STC1, STIP1, STRAP, SYT11, TBCA, TBPL1, TCAF1, TCP1, TFPI, TGM2, THOC7, TMEM123, TMEM14B, TMEM158, TMEM245, TMEM258, TPI1, TPP1, TRIM55, TRMT112, TUBA1A,
TUBA1C, TUG1, TXLNA, TXN, TXNDC12, TYMS, UBE2C, UBE2G1, UBE2T, UQCRBP1, UQCRFS1, UQCRH, UQCRHL, VCL, VDAC1, VIM, WBP2, WDR54, WFS1, XPNPEP3
